Set: CPC011 MCF7 24H-tegaserod-10.0
Species: Homo sapiens
Database: Enrichr library LINCS L1000 Chem Pert
Set type: genes differentially expressed after treatment with a drug or compound
Resource: https://clue.io/

Up-regulated or higher (185):
BBX, RFX1, SLC30A10, HNF4G, TAF4, PLSCR2, CASP6, FMO2, GPC1, SMC3, CCKAR, CARMIL1, PROS1, COPS8, ITGB5, SOD2, EDEM3, APEH, DLEC1, DCAF11, PPP3CA, HNRNPH2, TBC1D9, FSCN1, JPT2,
GPR107, BTN2A2, CNKSR1, POP5, ATXN10, ARIH1, CNTN1, HSD17B11, RIMS2, AKR1A1, ASIC2, PODXL, NPHP4, FOXF1, SRPK3, SLC29A1, MIA2, SLC22A1, SQLE, CST8, NR0B1, NR0B2, CEP76, ACTL7A, SPAG7,
RFPL2, SERPINB3, DTNA, SSTR3, SLC3A2, EPB41L3, ABCA6, ADCY2, ARID5B, BDH2, MELK, GULP1, GLO1, PLXDC1, SYNRG, DPM2, CA14, PLXNA1, ESR1, SLC14A2, ZC3H7B, AKIRIN2-AS1, KCNK5, ADIPOR2, NALF2,
GTF2H2B, REG1CP, ENSA, DDX23, SLC35E2A, CAPRIN1, APBA1, NQO2, RPL18, PTK2B, CLDN7, FFAR2, AMDHD2, LAP3, AKR1C2, HEG1, CACNG5, SPPL2B, ADRB3, MPIG6B, UBQLN2, INPP5D, PAX4, CHMP4A, BCKDK,
PWP1, CLN3, INVS, AQP1, ATP2C1, CORIN, COL10A1, DNMT3L, CDHR1, ADH5, ITGA2B, EDA2R, SRGN, CETN1, POLR3F, ARHGAP35, KLK13, HOXB8, SLC38A6, AKR1C3, TFPI, SIRT3, FBXL12, RNASEH2A, CXCL10,
CTRB2, ADCYAP1, LMO4, CASP10, ZNF768, AGO2, TLCD3A, GTF2F1, POU5F1P4, SIKE1, HERC4, GOLGA2, BHLHE40, CZIB, C5, CFH, DYNLT1, CASP1, EDA, AASS, NPM1, PTGES, PLCE1, EN1, ADAMTS7,
BIRC3, KCNA2, CXCR5, CAV2, EPN2, IFI44L, HDC, CD81, CPD, KLHL21, CELF3, RNF34, BCR, BAIAP2, SPINK2, SMC1A, ABCA5, PLXNB1, FAIM, CALU, CCL25, CYP51A1, ACSF2, ATP5F1D, ANKRD12,
CACNG4, VWA7, ANK2, BCL10, CEP68, CDKN2D, CLU, SMNDC1, RNGTT, HAVCR1

Down-regulated or lower (110):
- FYN (FYN proto-oncogene, Src family tyrosine kinase)
- POP4 (POP4 ribonuclease P/MRP subunit)
- ADAM17 (ADAM metallopeptidase domain 17)
- FBXW4P1 (F-box and WD repeat domain containing 4 pseudogene 1)
- MYO1F (myosin IF)
- COPB2 (coat protein complex I subunit beta 2)
- ATP5MG (ATP synthase membrane subunit g)
- INO80B (INO80 complex subunit B)
- CDKN2A (cyclin dependent kinase inhibitor 2A)
- ASGR2 (asialoglycoprotein receptor 2)
- GUCY1A2 (guanylate cyclase 1 soluble subunit alpha 2)
- FLJ11292
- RAB27A (RAB27A, member RAS oncogene family)
- DNAH3 (dynein axonemal heavy chain 3)
- CRB1 (crumbs cell polarity complex component 1)
- ATXN7L1 (ataxin 7 like 1)
- SATB1 (SATB homeobox 1)
- SRC (SRC proto-oncogene, non-receptor tyrosine kinase)
- ELK1 (ETS transcription factor ELK1)
- CYP1A1 (cytochrome P450 family 1 subfamily A member 1)
- GRK5 (G protein-coupled receptor kinase 5)
- FBN2 (fibrillin 2)
- MACF1 (microtubule actin crosslinking factor 1)
- EFCAB14 (EF-hand calcium binding domain 14)
- GRB14 (growth factor receptor bound protein 14)
- GZMH (granzyme H)
- CD53 (CD53 molecule)
- ADAM5 (ADAM metallopeptidase domain 5 (pseudogene))
- ASB4 (ankyrin repeat and SOCS box containing 4)
- CBFB (core-binding factor subunit beta)
- ZDHHC6 (zDHHC palmitoyltransferase 6)
- ZMYM2 (zinc finger MYM-type containing 2)
- CCT5 (chaperonin containing TCP1 subunit 5)
- KIFBP (kinesin family binding protein)
- DUSP3 (dual specificity phosphatase 3)
- ADM (adrenomedullin)
- PLXND1 (plexin D1)
- GZMK (granzyme K)
- FGF2 (fibroblast growth factor 2)
- LBR (lamin B receptor)
- BCLAF1 (BCL2 associated transcription factor 1)
- FOLH1 (folate hydrolase 1)
- PTPN21 (protein tyrosine phosphatase non-receptor type 21)
- IMPG1 (interphotoreceptor matrix proteoglycan 1)
- RAB31 (RAB31, member RAS oncogene family)
- CNOT4 (CCR4-NOT transcription complex subunit 4)
- ETAA1 (ETAA1 activator of ATR kinase)
- STAT5B (signal transducer and activator of transcription 5B)
- ADAM3A (ADAM metallopeptidase domain 3A (pseudogene))
- TXNDC9 (thioredoxin domain containing 9)
- CFLAR (CASP8 and FADD like apoptosis regulator)
- ST3GAL5 (ST3 beta-galactoside alpha-2,3-sialyltransferase 5)
- C6orf62 (chromosome 6 open reading frame 62)
- CDC16 (cell division cycle 16)
- ATP6V1D (ATPase H+ transporting V1 subunit D)
- CD55 (CD55 molecule (Cromer blood group))
- MAP4K4 (mitogen-activated protein kinase kinase kinase kinase 4)
- ARL1 (ARF like GTPase 1)
- TANC2 (tetratricopeptide repeat, ankyrin repeat and coiled-coil containing 2)
- CAPN3 (calpain 3)
- CASP7 (caspase 7)
- CDC25A (cell division cycle 25A)
- GUK1 (guanylate kinase 1)
- TJP1 (tight junction protein 1)
- GABRG2 (gamma-aminobutyric acid type A receptor subunit gamma2)
- DNASE2 (deoxyribonuclease 2, lysosomal)
- BABAM2 (BRISC and BRCA1 A complex member 2)
- C2orf72 (chromosome 2 open reading frame 72)
- PARM1 (prostate androgen-regulated mucin-like protein 1)
- GALNT1 (polypeptide N-acetylgalactosaminyltransferase 1)
- AHCYL2 (adenosylhomocysteinase like 2)
- OXSM (3-oxoacyl-ACP synthase, mitochondrial)
- ASMT (acetylserotonin O-methyltransferase)
- AFM (afamin)
- DMD (dystrophin)
- SLC25A13 (solute carrier family 25 member 13)
- CCT3 (chaperonin containing TCP1 subunit 3)
- CNOT7 (CCR4-NOT transcription complex subunit 7)
- BID (BH3 interacting domain death agonist)
- CAPN9 (calpain 9)
- CLSTN1 (calsyntenin 1)
- CALM3 (calmodulin 3)
- BCKDHB (branched chain keto acid dehydrogenase E1 subunit beta)
- GTF2E2 (general transcription factor IIE subunit 2)
- CD7 (CD7 molecule)
- DECR2 (2,4-dienoyl-CoA reductase 2)
- FZR1 (fizzy and cell division cycle 20 related 1)
- FGF18 (fibroblast growth factor 18)
- ADSS2 (adenylosuccinate synthase 2)
- CACNG2 (calcium voltage-gated channel auxiliary subunit gamma 2)
- DDR1 (discoidin domain receptor tyrosine kinase 1)
- CRYBB1 (crystallin beta B1)
- H2BC8 (H2B clustered histone 8)
- FOXK2 (forkhead box K2)
- AMD1 (adenosylmethionine decarboxylase 1)
- FLAD1 (flavin adenine dinucleotide synthetase 1)
- CASQ2 (calsequestrin 2)
- DCAF6 (DDB1 and CUL4 associated factor 6)
- BNIP3 (BCL2 interacting protein 3)
- CLDN18 (claudin 18)
- CPNE3 (copine 3)
- CCNC (cyclin C)
- NR4A3 (nuclear receptor subfamily 4 group A member 3)
- CD8B (CD8 subunit beta)
- DHRS7B (dehydrogenase/reductase 7B)
- TGFBR2 (transforming growth factor beta receptor 2)
- TALDO1 (transaldolase 1)
- ALG6 (ALG6 alpha-1,3-glucosyltransferase)
- CMPK1 (cytidine/uridine monophosphate kinase 1)
- PAK6 (p21 (RAC1) activated kinase 6)
